BRD-K81644801
Homo sapiens, Harmonizome dataset LINCS L1000 CMAP Chemical Perturbation Consensus Signatures

Set type: small molecule perturbation
Association: gene-small molecule associations by differential expression of gene following small molecule perturbation
Measurement: gene expression by L1000 assay

Increased expression (252):
EPHB2 MEX3D DYNLT3 SIRT3 EGF DIPK1A NOS3 SC5D ROCK2 ACAD8 BCL2L2 GSTZ1 CRK HAUS4 NINJ2 EXOC7 TARBP1 ATP10D LIMA1 CD40 KIAA0753 NLGN3 COL9A2 ITGB6 SOX11
ITGB1BP1 CASP7 NKX3-2 STX16 COL18A1 MYH3 SULF1 GPATCH2 COL5A1 PREB TOX4 ACAA1 LAMB3 ABAT CARD9 RGS16 PLCL1 HOXB9 FILIP1L RGCC TRPV1 CD27 NLRP1 CMTM6 EPHA4
PALLD PAN2 NOTCH1 CHIC2 NRGN TGFBR2 CCNL2 ITPR2 GBX2 LDAH MVB12B OXA1L MRPS2 SIPA1L1 WDR19 SNX19 CCN2 SOX1 OARD1 PLAU ZXDB C11orf21 OS9 PCGF3 STAT1
ZKSCAN7 ORMDL2 HINFP IKZF1 AVIL TRMO NOS2 SNAPC4 SMCO4 BBOX1 CACNB2 DHRS2 MMP13 MYH8 LINC00115 COL4A3 GALR2 UBXN1 NXN ERMAP BMP7 BEND5 LETMD1 GLT8D1 C1orf105
CIAO3 FOXB1 SPOCK1 SEPTIN8 ELP4 ARPP21 TRIT1 ASGR1 TOP3B KRCC1 BBS4 MICALL2 BGN TJAP1 TAF1C TWSG1 RALBP1 LUC7L PIWIL1 ADAM12 NOX1 SLC26A1 STAG3 SIN3B LILRB5
SFRP4 S100A4 EML4 CLDN8 IFT122 FBN1 COL16A1 DPYS KRT8 MMP12 HOXD10 FGF18 HBZ SERPINF2 SLC25A6 MZF1 WDR45 GTF2H4 ADGRF5 TBC1D2B METTL3 HTATIP2 MTX2 MSRB1 AGAP1
FNBP4 CEP43 ASAP2 ALCAM ASCL1 NPY EMC6 MTRF1 NFRKB ST3GAL6 SMARCC2 MIS12 ASCL2 BZW1 WDR70 DLK1 GPR4 SDF2L1 DPY19L1 ANAPC2 SIX1 CDH4 IARS2 TNN TTLL3
GBP1 PIMREG SOS1 TAF10 ZSWIM8 DYNC2LI1 ETNPPL ZNF141 KYAT1 CUL9 MUC2 LYL1 KLHDC10 CPSF7 FARP1 TNFRSF21 ISLR TIE1 ZFHX3 THBS2 FLT1 HSPG2 TRAF6 NPHP4 HAPLN2
CAMK1D SIX5 ZNF202 KDM3A SERPINI1 PCP4 CCL24 LOC202181 RPS4Y1 LMTK2 MYB RABGAP1 ZNF195 CACNA1G CDKN1B SLC26A10P CHKB CDA NAP1L4 NDFIP1 RPS6KA4 RAG2 SPSB3 AHCYL1 HOXD1
CHMP6 RNF121 TMEM258 HSPA8 S100A6 ZFHX4 ARMCX2 YEATS2 KCNE4 S1PR1 MYOD1 MAP2K4 FMO5 FIP1L1 ADRA1B MAN2C1 TECTA ARMCX3 ARCN1 EIF3D RNF31 TBC1D22A PSMB5 TMEM80 CCNA2
HTR1F MYO6

Decreased expression (311):
CDCA4, PCNA, P4HTM, USP7, CD320, PPARG, MT1X, FGFR4, MTPAP, CARMIL1, NUDT7, RNF125, CFD, CDS2, HLA-DMA, MT2A, MCUB, COLQ, STOM, TGFBR3, IDH3B, DGCR5, MT1H, OR10H3, ARF6,
HERC6, HK2, PRPF4, OASL, PIM1, SYNGR1, CHGB, RBM34, RINT1, PFKL, MCM6, NUDT9, NPAP1, H2AZ1, SNRPB, EPHA7, PSG9, DMBT1, SART3, LY86, FSCN3, OR12D3, CYP19A1, CEP170, UPK3B,
BACE2, BPY2, ATXN8OS, PPP1R3A, MYOZ3, ZNF35, YME1L1, MT1E, ST6GALNAC2, KIR2DL1, AOC3, CSNK2A1, TNFRSF13B, TAS2R1, GYPC, AIPL1, OR1D2, CDC123, KIR3DL1, DENND3, ANKRD34C, AKAP6, MOCS1, SERPINB13, INE1,
GABRR2, HERC5, LHX3, CERT1, BMPR1A, HIRIP3, L2HGDH, ATP4A, WRNIP1, NOP56, TCL1B, NTS, LIPF, CARS2, SASH3, CPEB1, TBXA2R, DNAH9, DDRGK1, MT1HL1, DIMT1, TM4SF20, FUT2, E2F2, JADE2,
NR5A2, MS4A1, NME1, AKAP12, MT4, TMX4, TMEM164, CABP5, FXYD3, ATP5MF, CNNM2, QDPR, MARCO, ADIPOQ, MAGEA10, NUSAP1, MTMR10, IFNA7, CCKAR, OAS2, ZNF250, HUNK, CUL3, SEMA6D, ZNF34,
TFB2M, MEP1B, APH1B, STAT4, IFIT2, GDF5, NCSTN, KCNJ14, DKC1, HS3ST1, MT1G, RAP2B, TRHDE, IFITM1, SLC6A4, FGF4, NR1H4, ADRB2, KRT38, SLC5A7, ATP4B, GHRHR, NRIP3, LEP, TUBB2A,
AGFG1, CD36, VPS33A, FCN3, RAVER2, KRTAP5-8, SLURP1, TRAF3IP2, NSFL1C, ZCCHC2, PPP1R17, HBD, TAS2R4, TSPAN4, PTPRN, ACKR4, G6PC2, SPRR3, OR1F1, ERCC1, TFPT, RPL37A, PHLDA3, ZFR2, GRAMD4,
TMEM35A, GPR132, MYOC, SEPHS2, PRR4, ADH1B, REEP4, SH3GL2, PPBPP2, MYLK3, CCNB1, DCP1A, TRAPPC9, C2CD5, KRT33B, INHA, SUMO3, GJD2, CBLIF, KRT32, SGF29, DCTN4, PRDM14, TOM1, ATP1B3,
ADAMTS7, SLC22A13, HNRNPAB, RPL34, RIPK1, TTC22, TMPRSS11D, EYA3, POLR2I, KIR2DL4, PIK3R5, BARD1, RAB11FIP1, PLIN1, BNC2, BRD7P3, AQP7, ADAMTS1, MAS1, CPA3, UBA2, SLCO2A1, UBOX5, AMBN, FMO2,
DYRK1A, A4GNT, CISH, SFXN1, HFE, NPRL2, MT1F, LSM14A, RPL10L, SV2B, STAM, FYCO1, B3GALNT1, ACSL4, OR7C2, ZNF134, IL12A, GATM, BTG2-DT, GLRB, IGLL1, CLDN18, CETN1, GKN1, LINC00574,
BAIAP2L2, GPRC5D, LAMA2, TSPOAP1, SLC26A2, ATG10, AMPH, SLC11A1, SLC19A3, MC4R, LYVE1, NMT2, CPA4, CHD1, AOC2, IL33, RPS23, CEP57, CLCF1, SMAGP, AP5S1, IFNA17, SBSPON, PLP1, PSG1,
HSD17B14, HSD3B1, PAX1, ZNF415, ZKSCAN3, IL21, GINS1, ZNF682, WIF1, PMVK, SLC16A4, HNRNPD, GPM6B, PGC, TYMS, KIAA0319L, PHF1, ATP5MC1, IL1RN, CYP3A5, PRKAR2B, AGMAT, TMC5, BLK, COPS6,
OR7C1, TCF21, CCR1, TFPI, SMOX, LIM2, GCN1, ADA, EFNA5, SNRPB2, DNAJA4
